# Mef2d (DataSet_11_270)

Organism: Mus musculus
Source: KnockTF
Method: differential expression after knockdown or knockout of a transcription factor or cofactor; direction is not given

Most changed genes, in the source's order (200):
Kndc1 B3gat1 Ryr1 Atp1b4 Clstn3 Plekhg6 4930567H12Rik Fgf5 E130008D07Rik Ccno Gng13 H2-T13 Mir425 Pon1 Chrna1 Arl9 Usp26 Cyp2f2 Qrich2 Gzmb Lrrc38 Hs3st6 Gabra4 Itpka Col22a1
Rasgrf1 Jph3 Slc26a4 Pck1 Retn Capn11 5830418P13Rik Krt79 Pdzk1ip1 Clrn1 Slc10a5 Pdzd4 Zfp345 Cps1 Gabrr1 Ddn Sypl2 Nodal Tigd4 Lep Gm10440 Pvalb Clec4e Pcdha12 Aifm3
Plin1 Insl6 Mir1930 Edn3 Fpr1 Prss46 Lhx9 Aldoc Kcnj4 Flrt1 Adipoq Tgm3 Cxcl13 Sec14l3 Crlf1 Pacsin1 Pcbd1 Cxcl2 Rab3c Rbfox3 Gdpd4 Ly6g6f 4930483O08Rik Ccdc110 Tnfsf11
Pcp4 Pcdha10 9630028H03Rik Cidec Pcdha11 Opn1sw Helt S100a14 Veph1 Epha6 Ucn2 Ccl4 Bex1 Ly6k M1ap Cntnap4 Olr1 Prss51 Nfe2l3 Bcan Snord82 Snhg14 Fam131c A630023P12Rik Ecel1
Gsta2 Gm20110 Cib2 Smgc Slc17a8 Nnat Gm10532 Ca9 Slc12a1 Pik3c2g Trim30e-ps1 Slc26a5 5730403I07Rik 9330117O12Rik Eppk1 Hkdc1 4930509E16Rik Ces1f Slc22a8 Lipc Abca17 Pigz Clec1b Sec14l4 Cdrt4
Dscaml1 1700120K04Rik Ostn Cdh9 Fam163a Hesx1 1700066B17Rik Acoxl Ltk Syndig1 Gm4832 Myh8 Arhgdig Fosb Cldn9 A530065N20Rik Sebox Bmp8a Nefl Mir30c-1 4930455H04Rik Klc3 Gpc4 Entpd3 Plch2
Kcnv2 Tenm2 Shisa6 Grin2a Il23a Edar 4833427F10Rik Ak7 Trem1 Mir1901 Gng7 Mir19a Mir690 Ca3 A730036I17Rik Igfn1 Rnf182 Il1r2 Atp2c2 Lrrc7 4930447K03Rik Mir709 Cdh22 Sgcz Lipg
Vill Gys2 Spaca3 Nps Kcnj14 Paqr6 Slc26a9 Tnni1 Slc23a1 Mir501 BC107364 Gm11413 Sult1d1 Gpr15 Naa11 Gm10635 Adamts20 Gm10364 A830018L16Rik Trem3 Tpo Elovl3 Mro Cyp4a14 Ppp1r1c
